Organism: Homo sapiens
Source: Harmonizome dataset LINCS L1000 CMAP Signatures of Differentially Expressed Genes for Small Molecules
Set type: small molecule perturbation
Association: gene-small molecule associations by differential expression of gene following small molecule perturbation
Measurement: gene expression by L1000 assay

Increased expression (245):
CXCL14, CCN5, LXN, PROM1, CTSK, SCUBE2, HPGD, GPX3, ENTPD1, GSTM3, ORAI3, LAMP2, GHR, RNASET2, ATP9A, RCN1, GABRP, HOXA5, PBXIP1, FBXO2, HSPA1A, IFI27, TOB1, SEMA3C, ACKR3,
STAB1, KCNJ2, COL1A2, PRUNE2, RAB5B, CALCOCO1, SLC26A3, LTBP3, CCNG1, DNAJB6, KRT19, CDKN1A, GABARAPL1, SH3BGRL, WDTC1, RARRES1, SERPINF1, KIF2C, FCGBP, F13A1, RNASE1, TFAP2A, 1060P11.3, TGFBR3, AQP1,
ABHD4, S100A4, CD14, CTSA, TNXB, ATRX, COL4A5, SULF1, FBLN2, GSN, NPEPL1, ZNF292, PNRC1, GLUL, ACSF2, PLPP3, FTH1, SORBS1, ARL6IP5, YPEL5, MME, LUM, MATN2, PRAF2, OAS1,
QPRT, SULT1A1, XIST, DCN, PLD3, IGFBP5, ATF3, TLE2, A2M, SLC5A3, VWA5A, CFB, CDC50B, KLHL24, GPER1, HSPB8, PDLIM1, DKK3, IFI6, PERP, STC1, TPP1, CARMIL1, BNIP3L, FBLN1,
PLCB1, MAF, HOOK2, PTN, PINK1, PDGFD, ARHGEF3, CFD, ZNF91, MXRA5, LGALS3BP, WIPI1, TRIM22, SYNE2, C1QB, TMEM45A, ST6GALNAC2, DLG5, PRSS23, TRAK1, BASP1, EPHX1, IFITM1, NISCH, SLC2A1,
PBX1, DNAJB2, NUPR1, CCL5, CBLB, RGS5, WDR45, SKAP2, TFPI, BSG, SELENOP, IGFBP3, GPC3, DEFB1, GPNMB, RASGRP1, GABARAP, SAT1, CEBPA, SLC7A7, CA12, LRRC1, HSPA2, GBP2, EPAS1,
DNASE2, IRF9, GOLGB1, SULT1A2, NR3C1, ADAMTS5, ADCY9, MAGED2, DDR1, SYNM, PROS1, DLK1, CLEC3B, CYFIP2, PIK3C2B, TNS1, TENT5A, SYNPO, LGALS3, DAB2, SPINT1, HBP1, CRYAB, PTGS1, ZSCAN18,
PEG10, TSC22D3, LTBP1, FXR1, VWF, C1orf54, PIK3IP1, UCP2, LAMB2, COL3A1, TRIM29, ZBTB10, ERBB4, DAG1, EFNA1, PBLD, PSAP, HMOX1, PDCD4, RPS27L, VAV3, HLA-DPA1, UBR5, GPX4, OXTR,
NCOA2, MGP, HEY1, NAV2, CCPG1, TUSC3, PAMR1, CCNG2, ANGPTL2, PIK3R3, SLC2A3, TRPS1, VTCN1, RETREG1, FABP4, FAXDC2, DSP, SLC67A1, COLEC12, ACTA2, ERBB2, TMT1A, FZD6, P4HTM, H2BC12,
CCN3, DHRS3, CLU, APOD, COL21A1, ISYNA1, HLA-E, TSKU, GPRC5B, CGA, OSR2, BTG2, GATA3, SEMA3B, JUP, TXNIP, H2AC6, GRN, OPTN, FOXO4

Decreased expression (167):
PLAUR, MCM10, QDPR, NOP56, MCM4, CSE1L, MMP7, PSME3, NXT1, TIMM13, CDK4, TNFRSF12A, SUV39H1, FGFBP1, HMGA2, UPP1, TMEM158, PNP, ALDH1A3, MCL1, INHBA, NOLC1, DKC1, CTPS1, WNT5A,
AREG, LEF1, HBEGF, EXOSC2, AMD1, POP5, ITGA6, PRSS2, SRM, VSNL1, DBF4, MCM6, SNRPG, SACS, MYBL2, SLIRP, NAV3, EGR3, SLC20A1, POLR3G, ANXA3, CDC25A, SERPINE2, CDC6, SPATS2L,
NET1, EZH2, PFKP, GINS1, IER3, PHLDA1, PUS7, PRPS1, CENPU, CBFB, HNRNPAB, NOC3L, DUSP6, RXYLT1, CDC25B, GAL, PHB1, ZWINT, POLR1G, MALL, NOP2, RRM2, THBS1, TFAM, ID1,
DKK1, PDSS1, LTF, DPH2, FTSJ1, KIF14, CCND1, COTL1, TMEM97, PSMG1, WDR43, PHLDA2, PDLIM5, DDX21, EREG, ELK3, EIF2S1, BYSL, S100A2, FAM216A, CCN1, CALD1, FABP5, SRSF7, LRRC59,
NPM3, DNAJC9, SDC1, STEAP1, RFC3, CD24, EIF4EBP1, PRSS3, NME1, MAMLD1, PFAS, TIPIN, TPRKB, POLE2, ABCE1, UAP1, CYCS, BOP1, SERPINE1, PRPF4, DTL, NDC1, CDCA4, PARP2, DUSP4,
PAICS, PPAT, SPRY2, MCM3, CCNA2, MRTO4, FEN1, NUP98, RRS1, SFTPB, ADRB2, TNC, TXN, GART, GLIPR1, GINS2, VRK1, TIPARP, ETV1, FOSL1, NOP16, LBR, SNAI2, MYO1B, POSTN,
EMG1, UCHL5, F3, RANBP1, EMP1, PSPH, CEP15, PCSK1, SLC25A15, SEH1L, DUSP5, PAK1IP1, MAK16, ODC1, SIGMAR1, SRSF6, USP1

Gene set: BRD-A19500257_geldanamycin_MCF10A_24_h_0.04_um
